CRCGN015_HEPG2_48H:D15
Homo sapiens, Harmonizome dataset Carcinogenome Chemical Perturbation Carcinogenicity Signatures

1,1,1-trichloroethane, technical grade 10.94 um perturbation at 48 h in HEPG2 (Carcinogenome)

Set type: small molecule perturbation
Association: gene-small molecule perturbation associations by differential expression of gene following small molecule perturbation
Measurement: gene expression by L1000 assay

Increased expression (9):
RELB, DCUN1D4, CYB561, NFKB1, IGHMBP2, DNMT3A, MYBL2, LRPAP1, POPDC2

Decreased expression (3):
TM9SF3, CXADR, ALDH1A1
